Organism: Homo sapiens
Source: Harmonizome dataset Tahoe Therapeutics Tahoe 100M Perturbation Atlas
Set type: drug perturbation
Association: gene-drug perturbation associations by differential expression of gene following drug perturbation
Measurement: gene expression by RNA-seq

Increased expression (100):
- AKAP12 (A-kinase anchoring protein 12)
- HSP90AA1 (heat shock protein 90 alpha family class A member 1)
- PDE4D (phosphodiesterase 4D)
- VIM (vimentin)
- ACTG1 (actin gamma 1)
- AHNAK (AHNAK nucleoprotein)
- HSP90AB1 (heat shock protein 90 alpha family class B member 1)
- PITPNC1 (phosphatidylinositol transfer protein cytoplasmic 1)
- DOCK5 (dedicator of cytokinesis 5)
- KYNU (kynureninase)
- LDHA (lactate dehydrogenase A)
- THSD4 (thrombospondin type 1 domain containing 4)
- TBC1D8 (TBC1 domain family member 8)
- POTEF (POTE ankyrin domain family member F)
- ALCAM (activated leukocyte cell adhesion molecule)
- BASP1 (brain abundant membrane attached signal protein 1)
- SLC35F3 (solute carrier family 35 member F3)
- ANXA2 (annexin A2)
- CRIM1 (cysteine rich transmembrane BMP regulator 1)
- TOP2A (DNA topoisomerase II alpha)
- LOC102724023 (glutamine amidotransferase class 1 domain containing 3B)
- EIF4A1 (eukaryotic translation initiation factor 4A1)
- RNF213 (ring finger protein 213)
- CEMIP (cell migration inducing hyaluronidase 1)
- PARP14 (poly(ADP-ribose) polymerase family member 14)
- FTH1 (ferritin heavy chain 1)
- UACA (uveal autoantigen with coiled-coil domains and ankyrin repeats)
- ENO1 (enolase 1)
- SP100 (SP100 nuclear body protein)
- TMSB10 (thymosin beta 10)
- EXT1 (exostosin glycosyltransferase 1)
- ATP2B1 (ATPase plasma membrane Ca2+ transporting 1)
- IGFBP3 (insulin like growth factor binding protein 3)
- EIF2AK2 (eukaryotic translation initiation factor 2 alpha kinase 2)
- PDLIM5 (PDZ and LIM domain 5)
- EHBP1 (EH domain binding protein 1)
- HSPD1 (heat shock protein family D (Hsp60) member 1)
- ZSWIM6 (zinc finger SWIM-type containing 6)
- AHNAK2 (AHNAK nucleoprotein 2)
- SRGAP1 (SLIT-ROBO Rho GTPase activating protein 1)
- BPTF (bromodomain PHD finger transcription factor)
- EGFR (epidermal growth factor receptor)
- ST6GAL2 (ST6 beta-galactoside alpha-2,6-sialyltransferase 2)
- RFFL (ring finger and FYVE like domain containing E3 ubiquitin protein ligase)
- CENPF (centromere protein F)
- IGF1R (insulin like growth factor 1 receptor)
- EFNA5 (ephrin A5)
- TCIM (transcriptional and immune response regulator)
- NFE2L2 (NFE2 like bZIP transcription factor 2)
- PHLDB2 (pleckstrin homology like domain family B member 2)
- LRRFIP1 (LRR binding FLII interacting protein 1)
- LMO7 (LIM domain 7)
- EEF2 (eukaryotic translation elongation factor 2)
- BZW1 (basic leucine zipper and W2 domains 1)
- ATP1B1 (ATPase Na+/K+ transporting subunit beta 1)
- MYO1E (myosin IE)
- HSPA8 (heat shock protein family A (Hsp70) member 8)
- TFPI (tissue factor pathway inhibitor)
- PABPC1 (poly(A) binding protein cytoplasmic 1)
- CSGALNACT1 (chondroitin sulfate N-acetylgalactosaminyltransferase 1)
- CUX1 (cut like homeobox 1)
- ASPH (aspartate beta-hydroxylase)
- PPP1R15A (protein phosphatase 1 regulatory subunit 15A)
- PCBP2 (poly(rC) binding protein 2)
- RPL4 (ribosomal protein L4)
- VCL (vinculin)
- HERC4 (HECT and RLD domain containing E3 ubiquitin protein ligase 4)
- PKM (pyruvate kinase M1/2)
- AKAP13 (A-kinase anchoring protein 13)
- EREG (epiregulin)
- RBPMS (RNA binding protein, mRNA processing factor)
- SH3KBP1 (SH3 domain containing kinase binding protein 1)
- MAP4K4 (mitogen-activated protein kinase kinase kinase kinase 4)
- ZBTB20 (zinc finger and BTB domain containing 20)
- CD55 (CD55 molecule (Cromer blood group))
- MCL1 (MCL1 apoptosis regulator, BCL2 family member)
- STC1 (stanniocalcin 1)
- MYO10 (myosin X)
- FAT1 (FAT atypical cadherin 1)
- EIF1 (eukaryotic translation initiation factor 1)
- NPAS2 (neuronal PAS domain protein 2)
- ARL6IP1 (ARL6 interacting reticulophagy regulator 1)
- RSPO3 (R-spondin 3)
- TIPARP (TCDD inducible poly(ADP-ribose) polymerase)
- ZC3H12C (zinc finger CCCH-type containing 12C)
- MKI67 (marker of proliferation Ki-67)
- UBASH3B (ubiquitin associated and SH3 domain containing B)
- EIF3A (eukaryotic translation initiation factor 3 subunit A)
- IMMP2L (inner mitochondrial membrane peptidase subunit 2)
- CXCL5 (C-X-C motif chemokine ligand 5)
- RHCG (Rh family C glycoprotein)
- DST (dystonin)
- NPM1 (nucleophosmin 1)
- S100A6 (S100 calcium binding protein A6)
- MAP7 (microtubule associated protein 7)
- KLF5 (KLF transcription factor 5)
- DSPP (dentin sialophosphoprotein)
- MAML3 (mastermind like transcriptional coactivator 3)
- NHS (NHS actin remodeling regulator)
- DUSP4 (dual specificity phosphatase 4)

Decreased expression (100):
- SERPINE1 (serpin family E member 1)
- NDRG1 (N-myc downstream regulated 1)
- SPAG9 (sperm associated antigen 9)
- GOLGA4 (golgin A4)
- USP3 (ubiquitin specific peptidase 3)
- GAPDH (glyceraldehyde-3-phosphate dehydrogenase)
- HELZ (helicase with zinc finger)
- NAMPT (nicotinamide phosphoribosyltransferase)
- KDM3A (lysine demethylase 3A)
- UBR5 (ubiquitin protein ligase E3 component n-recognin 5)
- FLNB (filamin B)
- GBE1 (1,4-alpha-glucan branching enzyme 1)
- BIRC6 (baculoviral IAP repeat containing 6)
- RTN4 (reticulon 4)
- MDM2 (MDM2 proto-oncogene)
- ITGB1 (integrin subunit beta 1)
- ERO1A (endoplasmic reticulum oxidoreductase 1 alpha)
- TRIO (trio Rho guanine nucleotide exchange factor)
- UBA6 (ubiquitin like modifier activating enzyme 6)
- SBF2 (SET binding factor 2)
- NBAS (NBAS subunit of NRZ tethering complex)
- ADAM17 (ADAM metallopeptidase domain 17)
- RPS6 (ribosomal protein S6)
- DGKD (diacylglycerol kinase delta)
- KCTD9 (potassium channel tetramerization domain containing 9)
- SEC24A (SEC24 homolog A, COPII component)
- AKT3 (AKT serine/threonine kinase 3)
- NUP58 (nucleoporin 58)
- SUCO (SUN domain containing ossification factor)
- TNFRSF10B (TNF receptor superfamily member 10b)
- TXNRD1 (thioredoxin reductase 1)
- NAV2 (neuron navigator 2)
- WDR43 (WD repeat domain 43)
- WDR45B (WD repeat domain 45B)
- RBPJ (recombination signal binding protein for immunoglobulin kappa J region)
- PTPRJ (protein tyrosine phosphatase receptor type J)
- FNDC3B (fibronectin type III domain containing 3B)
- KLF7 (KLF transcription factor 7)
- KMT2E (lysine methyltransferase 2E (inactive))
- NGLY1 (N-glycanase 1)
- ZNF292 (zinc finger protein 292)
- SMAD3 (SMAD family member 3)
- RAB1A (RAB1A, member RAS oncogene family)
- FTL (ferritin light chain)
- KMT2C (lysine methyltransferase 2C)
- MT2A (metallothionein 2A)
- TPD52 (tumor protein D52)
- AP2B1 (adaptor related protein complex 2 subunit beta 1)
- VEZT (vezatin, adherens junctions transmembrane protein)
- CEP95 (centrosomal protein 95)
- GRB10 (growth factor receptor bound protein 10)
- RNF24 (ring finger protein 24)
- POLR2A (RNA polymerase II subunit A)
- MAP3K2 (mitogen-activated protein kinase kinase kinase 2)
- COG5 (component of oligomeric golgi complex 5)
- PFKFB3 (6-phosphofructo-2-kinase/fructose-2,6-biphosphatase 3)
- ESYT2 (extended synaptotagmin 2)
- BTAF1 (B-TFIID TATA-box binding protein associated factor 1)
- RASA2 (RAS p21 protein activator 2)
- CLINT1 (clathrin interactor 1)
- PIK3C2A (phosphatidylinositol-4-phosphate 3-kinase catalytic subunit type 2 alpha)
- SMURF2 (SMAD specific E3 ubiquitin protein ligase 2)
- DENND4A (DENN domain containing 4A)
- AGFG1 (ArfGAP with FG repeats 1)
- SETD5 (SET domain containing 5)
- TRA2A (transformer 2 alpha homolog)
- SOD2 (superoxide dismutase 2)
- UBE2O (ubiquitin conjugating enzyme E2 O)
- ANKRD11 (ankyrin repeat domain 11)
- SRP54 (signal recognition particle 54)
- ELL2 (elongation factor for RNA polymerase II 2)
- MSN (moesin)
- CYP24A1 (cytochrome P450 family 24 subfamily A member 1)
- SLC41A2 (solute carrier family 41 member 2)
- FA2H (fatty acid 2-hydroxylase)
- RBM39 (RNA binding motif protein 39)
- CLTC (clathrin heavy chain)
- ACBD3 (acyl-CoA binding domain containing 3)
- LUC7L3 (LUC7 like 3 pre-mRNA splicing factor)
- RAB6A (RAB6A, member RAS oncogene family)
- WAC (WW domain containing adaptor with coiled-coil)
- ANO6 (anoctamin 6)
- FGD6 (FYVE, RhoGEF and PH domain containing 6)
- GOLT1B (golgi transport 1B)
- NUFIP2 (nuclear FMR1 interacting protein 2)
- MARCHF6 (membrane associated ring-CH-type finger 6)
- KCMF1 (potassium channel modulatory factor 1)
- GARS1 (glycyl-tRNA synthetase 1)
- PPP2R2A (protein phosphatase 2 regulatory subunit Balpha)
- MORF4L2 (mortality factor 4 like 2)
- PHF21A (PHD finger protein 21A)
- PSME4 (proteasome activator subunit 4)
- NOP58 (NOP58 ribonucleoprotein)
- CHD1 (chromodomain helicase DNA binding protein 1)
- RB1CC1 (RB1 inducible coiled-coil 1)
- NPEPPS (aminopeptidase puromycin sensitive)
- P4HA1 (prolyl 4-hydroxylase subunit alpha 1)
- KDM2A (lysine demethylase 2A)
- ZCCHC7 (zinc finger CCHC-type containing 7)
- YEATS2 (YEATS domain containing 2)

Gene set: ETC-206_A549
ETC-206 perturbation in A549 cell line (Tahoe Therapeutics)
